Gene list: CRCGN016_MCF10A.TP53.M_24H:H20
Species: Homo sapiens
Database: Harmonizome dataset Carcinogenome Chemical Perturbation Carcinogenicity Signatures
Description: estriol 33.99 um perturbation at 24 h in MCF10A.TP53.M (Carcinogenome)
Set type: small molecule perturbation
Association: gene-small molecule perturbation associations by differential expression of gene following small molecule perturbation
Measurement: gene expression by L1000 assay

Increased expression (13):
- HMOX1 (heme oxygenase 1)
- ST3GAL5 (ST3 beta-galactoside alpha-2,3-sialyltransferase 5)
- KDM5D (lysine demethylase 5D)
- KCTD5 (potassium channel tetramerization domain containing 5)
- DDX3Y (DEAD-box helicase 3 Y-linked)
- BACE2 (beta-secretase 2)
- EIF1AY (eukaryotic translation initiation factor 1A Y-linked)
- USP7 (ubiquitin specific peptidase 7)
- SLC1A4 (solute carrier family 1 member 4)
- SPAG4 (sperm associated antigen 4)
- MMP1 (matrix metallopeptidase 1)
- CCP110 (centriolar coiled-coil protein 110)
- LOXL1 (lysyl oxidase like 1)

Decreased expression (23):
C2CD5, MSMO1, KIF14, CCNB1, HMGCS1, PCCB, CLPX, SMC1A, LYPLA1, TLK2, DCTD, PLK1, PPP2R3C, HMGCR, KDM5C, PLSCR4, SGK1, LOC124905557, TIMP1, SDCBP, RUSC1, ECT2, OAT
